BRD-K96621343_-666_MCF7_6.0_h_10.0_um
Homo sapiens, Harmonizome dataset LINCS L1000 CMAP Signatures of Differentially Expressed Genes for Small Molecules

Set type: small molecule perturbation
Association: gene-small molecule associations by differential expression of gene following small molecule perturbation
Measurement: gene expression by L1000 assay

Increased expression (70):
- IFI16 (interferon gamma inducible protein 16)
- ST3GAL5 (ST3 beta-galactoside alpha-2,3-sialyltransferase 5)
- PCP4 (Purkinje cell protein 4)
- LEF1 (lymphoid enhancer binding factor 1)
- NUPR1 (nuclear protein 1, transcriptional regulator)
- SOX17 (SRY-box transcription factor 17)
- RARRES2 (retinoic acid receptor responder 2)
- FOLR1 (folate receptor alpha)
- MUC16 (mucin 16, cell surface associated)
- LCN2 (lipocalin 2)
- SCGB1D2 (secretoglobin family 1D member 2)
- CALD1 (caldesmon 1)
- GMPR (guanosine monophosphate reductase)
- SLPI (secretory leukocyte peptidase inhibitor)
- FXYD5 (FXYD domain containing ion transport regulator 5)
- CD24 (CD24 molecule)
- ANO1 (anoctamin 1)
- AZGP1 (alpha-2-glycoprotein 1, zinc-binding)
- CAV1 (caveolin 1)
- SMARCA1 (SNF2 related chromatin remodeling ATPase 1)
- BHLHE41 (basic helix-loop-helix family member e41)
- SNAI2 (snail family transcriptional repressor 2)
- LAPTM4B (lysosomal protein transmembrane 4 beta)
- PEG10 (paternally expressed 10)
- IGL (immunoglobulin lambda locus)
- HOXB2 (homeobox B2)
- AQP1 (aquaporin 1 (Colton blood group))
- WFDC2 (WAP four-disulfide core domain 2)
- MET (MET proto-oncogene, receptor tyrosine kinase)
- ACTA2 (actin alpha 2, smooth muscle)
- SFRP4 (secreted frizzled related protein 4)
- MXRA5 (matrix remodeling associated 5)
- NTRK2 (neurotrophic receptor tyrosine kinase 2)
- SPARCL1 (SPARC like 1)
- SCG5 (secretogranin V)
- ADA2 (adenosine deaminase 2)
- SPON1 (spondin 1)
- CCN2 (cellular communication network factor 2)
- IGFBP6 (insulin like growth factor binding protein 6)
- TFAP2A (transcription factor AP-2 alpha)
- C3AR1 (complement C3a receptor 1)
- CTSB (cathepsin B)
- SELENBP1 (selenium binding protein 1)
- TFPI2 (tissue factor pathway inhibitor 2)
- ZNF331 (zinc finger protein 331)
- RNASET2 (ribonuclease T2)
- HOXB6 (homeobox B6)
- MALL (mal, T cell differentiation protein like)
- CYTIP (cytohesin 1 interacting protein)
- COL1A2 (collagen type I alpha 2 chain)
- PIP5K1B (phosphatidylinositol-4-phosphate 5-kinase type 1 beta)
- SLC39A8 (solute carrier family 39 member 8)
- CSTB (cystatin B)
- IL1R1 (interleukin 1 receptor type 1)
- TTC3 (tetratricopeptide repeat domain 3)
- CXCR4 (C-X-C motif chemokine receptor 4)
- ATP1B3 (ATPase Na+/K+ transporting subunit beta 3)
- ALOX5 (arachidonate 5-lipoxygenase)
- PCOLCE (procollagen C-endopeptidase enhancer)
- KLK10 (kallikrein related peptidase 10)
- BTG2 (BTG anti-proliferation factor 2)
- COL5A2 (collagen type V alpha 2 chain)
- RGS1 (regulator of G protein signaling 1)
- VSNL1 (visinin like 1)
- CEACAM6 (CEA cell adhesion molecule 6)
- EMP1 (epithelial membrane protein 1)
- 1060P11.3
- SCNN1A (sodium channel epithelial 1 subunit alpha)
- PODXL (podocalyxin like)
- IGKC (immunoglobulin kappa constant)

Decreased expression (24):
- VDAC1 (voltage dependent anion channel 1)
- HSPH1 (heat shock protein family H (Hsp110) member 1)
- ENO1 (enolase 1)
- NPEPL1 (aminopeptidase like 1)
- BEX1 (brain expressed X-linked 1)
- DLC1 (DLC1 Rho GTPase activating protein)
- HILPDA (hypoxia inducible lipid droplet associated)
- G3BP1 (G3BP stress granule assembly factor 1)
- TXNL4B (thioredoxin like 4B)
- PDLIM5 (PDZ and LIM domain 5)
- SLC25A6 (solute carrier family 25 member 6)
- NPY1R (neuropeptide Y receptor Y1)
- PCCB (propionyl-CoA carboxylase subunit beta)
- FLRT3 (fibronectin leucine rich transmembrane protein 3)
- RAD51C (RAD51 paralog C)
- N4BP2L2 (NEDD4 binding protein 2 like 2)
- FN1 (fibronectin 1)
- PWP1 (PWP1 homolog, endonuclein)
- BZW2 (basic leucine zipper and W2 domains 2)
- HMGCS1 (3-hydroxy-3-methylglutaryl-CoA synthase 1)
- SLC27A2 (solute carrier family 27 member 2)
- GATA3 (GATA binding protein 3)
- EIF5 (eukaryotic translation initiation factor 5)
- TDG (thymine DNA glycosylase)
